Gene set: CPC006 SKMEL28 6H-pj 34 hydrochloride-10.0
Species: Homo sapiens
Database: Enrichr library LINCS L1000 Chem Pert
Set type: genes differentially expressed after treatment with a drug or compound
Resource: https://clue.io/

Up-regulated or higher (81):
- ABR (ABR activator of RhoGEF and GTPase)
- ADRA1A (adrenoceptor alpha 1A)
- AGL (amylo-alpha-1,6-glucosidase and 4-alpha-glucanotransferase)
- ALDH18A1 (aldehyde dehydrogenase 18 family member A1)
- ARFGAP1 (ARF GTPase activating protein 1)
- ASAH1 (N-acylsphingosine amidohydrolase 1)
- ATP5F1D (ATP synthase F1 subunit delta)
- CLEC16A (C-type lectin domain containing 16A)
- COL4A3 (collagen type IV alpha 3 chain)
- COLGALT2 (collagen beta(1-O)galactosyltransferase 2)
- CRYGB (crystallin gamma B)
- CXCL2 (C-X-C motif chemokine ligand 2)
- CYCS (cytochrome c, somatic)
- CYP1A2 (cytochrome P450 family 1 subfamily A member 2)
- DCAF11 (DDB1 and CUL4 associated factor 11)
- DDR2 (discoidin domain receptor tyrosine kinase 2)
- DNMT1 (DNA methyltransferase 1)
- DNTTIP2 (deoxynucleotidyltransferase terminal interacting protein 2)
- DTNA (dystrobrevin alpha)
- DTX2 (deltex E3 ubiquitin ligase 2)
- EIF4B (eukaryotic translation initiation factor 4B)
- EPHA3 (EPH receptor A3)
- EPS8 (EGFR pathway substrate 8, signaling adaptor)
- FERMT2 (FERM domain containing kindlin 2)
- FSD1 (fibronectin type III and SPRY domain containing 1)
- GABPB1 (GA binding protein transcription factor subunit beta 1)
- GAPDH (glyceraldehyde-3-phosphate dehydrogenase)
- GRIN1 (glutamate ionotropic receptor NMDA type subunit 1)
- HAVCR1 (hepatitis A virus cellular receptor 1)
- HMOX1 (heme oxygenase 1)
- HUNK (hormonally up-regulated Neu-associated kinase)
- HUS1 (HUS1 checkpoint clamp component)
- IGHM (immunoglobulin heavy constant mu)
- IGHMBP2 (immunoglobulin mu DNA binding protein 2)
- IL16 (interleukin 16)
- ITIH4 (inter-alpha-trypsin inhibitor heavy chain 4)
- JMJD7 (jumonji domain containing 7)
- KAT7 (lysine acetyltransferase 7)
- LDLRAP1 (low density lipoprotein receptor adaptor protein 1)
- MAB21L1 (mab-21 like 1)
- MAP2K2 (mitogen-activated protein kinase kinase 2)
- MEIS3P1 (Meis homeobox 3 pseudogene 1)
- MPZL1 (myelin protein zero like 1)
- MT1G (metallothionein 1G)
- MTMR7 (myotubularin related protein 7)
- NBR1 (NBR1 autophagy cargo receptor)
- NCR3 (natural cytotoxicity triggering receptor 3)
- NPAS1 (neuronal PAS domain protein 1)
- NPAS2 (neuronal PAS domain protein 2)
- NPBWR2 (neuropeptides B and W receptor 2)
- NR2E3 (nuclear receptor subfamily 2 group E member 3)
- NRXN3 (neurexin 3)
- NTRK2 (neurotrophic receptor tyrosine kinase 2)
- OGT (O-linked N-acetylglucosamine (GlcNAc) transferase)
- PDE6G (phosphodiesterase 6G)
- PHKA1 (phosphorylase kinase regulatory subunit alpha 1)
- PMP22 (peripheral myelin protein 22)
- PNLIPRP2 (pancreatic lipase related protein 2 (gene/pseudogene))
- PPFIBP2 (PPFIB scaffold protein 2)
- PPIA (peptidylprolyl isomerase A)
- PSMB5 (proteasome 20S subunit beta 5)
- PTPRC (protein tyrosine phosphatase receptor type C)
- PVR (PVR cell adhesion molecule)
- SLC1A4 (solute carrier family 1 member 4)
- SLC25A4 (solute carrier family 25 member 4)
- STX1A (syntaxin 1A)
- SYTL2 (synaptotagmin like 2)
- TAF6 (TATA-box binding protein associated factor 6)
- TALDO1 (transaldolase 1)
- TANC2 (tetratricopeptide repeat, ankyrin repeat and coiled-coil containing 2)
- TANK (TRAF family member associated NFKB activator)
- TBC1D1 (TBC1 domain family member 1)
- TEAD3 (TEA domain transcription factor 3)
- TPSB2 (tryptase beta 2)
- TSKU (tsukushi, small leucine rich proteoglycan)
- USP15 (ubiquitin specific peptidase 15)
- VHL (von Hippel-Lindau tumor suppressor)
- WASHC3 (WASH complex subunit 3)
- YIPF1 (Yip1 domain family member 1)
- YME1L1 (YME1 like 1 ATPase)
- ZNF10 (zinc finger protein 10)

Down-regulated or lower (64):
CA9 ARFRP1 CEP83 REX1BD ARHGAP15 CD69 DHRS2 CASP1 HMGCR BID ACSBG1 ATP9A CLDN7 EFNB2 BLNK CYP2A7 FAM53B IFNA2 INSL6 UBE3C LAX1 ETV5 DZIP1 ERBB3 HESX1
DUSP1 HADHB ACKR4 ARHGAP25 CAMSAP1 QTMAN SKIC2 GYG2 DOK4 DDX60 ALAS1 TFDP1 EDA IL13RA1 CA14 SLC25A16 DEXI CEACAM5 PYCR1 ACTB BAHD1 BLOC1S1 CREBBP ESR1 BCL6
CD6 CACNB1 TLN2 AGBL5 AICDA RRP1B CAPRIN1 AKT3 BAD EPRS1 TMEM258 GDI2 CIB2 NCK1
